Gene list: GSE198683 1 V 0 DEXAMETHASONE HUMAN
Species: Homo sapiens
Database: Enrichr library RummaGEO DrugPerturbations 2025
Study: GSE198683
Set type: genes differentially expressed after treatment with a drug or compound
Resource: https://rummageo.com/

Up-regulated or higher (146):
- ACAD8 (acyl-CoA dehydrogenase family member 8)
- ADAM20 (ADAM metallopeptidase domain 20)
- ADM2 (adrenomedullin 2)
- ADRB2 (adrenoceptor beta 2)
- AGAP1 (ArfGAP with GTPase domain, ankyrin repeat and PH domain 1)
- ANKLE2 (ankyrin repeat and LEM domain containing 2)
- ARF3 (ARF GTPase 3)
- ATF4 (activating transcription factor 4)
- BCAR3 (BCAR3 adaptor protein, NSP family member)
- BCL3 (BCL3 transcription coactivator)
- BICDL1 (BICD family like cargo adaptor 1)
- BMERB1 (bMERB domain containing 1)
- CALR (calreticulin)
- CARS1 (cysteinyl-tRNA synthetase 1)
- CBARP (CACN subunit beta associated regulatory protein)
- CCL22 (C-C motif chemokine ligand 22)
- CDC42EP1 (CDC42 effector protein 1)
- CDH20 (cadherin 20)
- CDYL (chromodomain Y like)
- CHAC1 (ChaC glutathione specific gamma-glutamylcyclotransferase 1)
- CKAP4 (cytoskeleton associated protein 4)
- CMTM3 (CKLF like MARVEL transmembrane domain containing 3)
- CNN2 (calponin 2)
- COL9A2 (collagen type IX alpha 2 chain)
- CRYM (crystallin mu)
- CX3CL1 (C-X3-C motif chemokine ligand 1)
- CXCL1 (C-X-C motif chemokine ligand 1)
- CXCL2 (C-X-C motif chemokine ligand 2)
- CYB5R1 (cytochrome b5 reductase 1)
- DEFB4B (defensin beta 4B)
- DHRSX (dehydrogenase/reductase X-linked)
- DOC2B (double C2 domain beta)
- DUOX2 (dual oxidase 2)
- DUOXA2 (dual oxidase maturation factor 2)
- EIF4A1 (eukaryotic translation initiation factor 4A1)
- ERFE (erythroferrone)
- ERN1 (endoplasmic reticulum to nucleus signaling 1)
- EXTL3 (exostosin like glycosyltransferase 3)
- FCGBP (Fc gamma binding protein)
- FOSL2 (FOS like 2, AP-1 transcription factor subunit)
- FUT3 (fucosyltransferase 3 (Lewis blood group))
- FZD5 (frizzled class receptor 5)
- FZD8 (frizzled class receptor 8)
- GARS1 (glycyl-tRNA synthetase 1)
- GDF15 (growth differentiation factor 15)
- GK (glycerol kinase)
- GPSM1 (G protein signaling modulator 1)
- GRB10 (growth factor receptor bound protein 10)
- GSE1 (Gse1 coiled-coil protein)
- GTPBP2 (GTP binding protein 2)
- HIPK2 (homeodomain interacting protein kinase 2)
- HM13 (histocompatibility minor 13)
- HRNR (hornerin)
- HYOU1 (hypoxia up-regulated 1)
- IDO1 (indoleamine 2,3-dioxygenase 1)
- IER3 (immediate early response 3)
- IL10RA (interleukin 10 receptor subunit alpha)
- IL4R (interleukin 4 receptor)
- KCND3 (potassium voltage-gated channel subfamily D member 3)
- KIF21B (kinesin family member 21B)
- KLF4 (KLF transcription factor 4)
- LARP1 (La ribonucleoprotein 1, translational regulator)
- LCN2 (lipocalin 2)
- LRATD2 (LRAT domain containing 2)
- LRRC31 (leucine rich repeat containing 31)
- LRRC59 (leucine rich repeat containing 59)
- LRRC8A (leucine rich repeat containing 8 VRAC subunit A)
- LYN (LYN proto-oncogene, Src family tyrosine kinase)
- LZTS1 (leucine zipper tumor suppressor 1)
- MAFF (MAF bZIP transcription factor F)
- MAP2K1 (mitogen-activated protein kinase kinase 1)
- MARS1 (methionyl-tRNA synthetase 1)
- MGAT5B (alpha-1,6-mannosylglycoprotein 6-beta-N-acetylglucosaminyltransferase B)
- MICAL2 (microtubule associated monooxygenase, calponin and LIM domain containing 2)
- MLPH (melanophilin)
- MT1M (metallothionein 1M)
- MTHFD1L (methylenetetrahydrofolate dehydrogenase (NADP+ dependent) 1 like)
- MTNR1A (melatonin receptor 1A)
- MXI1 (MAX interactor 1, dimerization protein)
- NFE2L1 (NFE2 like bZIP transcription factor 1)
- NFKBIZ (NFKB inhibitor zeta)
- NOMO1 (NODAL modulator 1)
- NPBWR1 (neuropeptides B and W receptor 1)
- PDZK1IP1 (PDZK1 interacting protein 1)
- PGCKA1 (PDCD10 and GCKIII kinases associated 1)
- PITPNC1 (phosphatidylinositol transfer protein cytoplasmic 1)
- PLAT (plasminogen activator, tissue type)
- PLEKHG1 (pleckstrin homology and RhoGEF domain containing G1)
- PLEKHG2 (pleckstrin homology and RhoGEF domain containing G2)
- POTEF (POTE ankyrin domain family member F)
- PPFIA1 (PPFI scaffold protein A1)
- PRSS22 (serine protease 22)
- PTPRH (protein tyrosine phosphatase receptor type H)
- PVR (PVR cell adhesion molecule)
- RAB3IL1 (RAB3A interacting protein like 1)
- RASGRP1 (RAS guanyl releasing protein 1)
- RASSF1 (Ras association domain family member 1)
- RGPD1 (RANBP2 like and GRIP domain containing 1)
- RGS3 (regulator of G protein signaling 3)
- RPH3AL (rabphilin 3A like (without C2 domains))
- RPS6KA2 (ribosomal protein S6 kinase A2)
- RREB1 (ras responsive element binding protein 1)
- SH3BP2 (SH3 domain binding protein 2)
- SH3BP4 (SH3 domain binding protein 4)
- SH3PXD2B (SH3 and PX domains 2B)
- SLC35F6 (solute carrier family 35 member F6)
- SLC39A14 (solute carrier family 39 member 14)
- SLC39A7 (solute carrier family 39 member 7)
- SLC3A2 (solute carrier family 3 member 2)
- SLC40A1 (solute carrier family 40 member 1)
- SLC7A1 (solute carrier family 7 member 1)
- SLC7A11 (solute carrier family 7 member 11)
- SLC7A5 (solute carrier family 7 member 5)
- SLC9A1 (solute carrier family 9 member A1)
- SNN (stannin)
- SNX9 (sorting nexin 9)
- SOX7 (SRY-box transcription factor 7)
- SPDEF (SAM pointed domain containing ETS transcription factor)
- SPECC1 (sperm antigen with calponin homology and coiled-coil domains 1)
- SRPRA (SRP receptor subunit alpha)
- STC2 (stanniocalcin 2)
- STK10 (serine/threonine kinase 10)
- STRA6 (signaling receptor and transporter of retinol STRA6)
- SYT1 (synaptotagmin 1)
- TAF7L (TATA-box binding protein associated factor 7 like)
- TBXAS1 (thromboxane A synthase 1)
- TGFB1 (transforming growth factor beta 1)
- TGIF1 (TGFB induced factor homeobox 1)
- TK2 (thymidine kinase 2)
- TMC5 (transmembrane channel like 5)
- TMEM120B (transmembrane protein 120B)
- TMEM268 (transmembrane protein 268)
- TNFSF13 (TNF superfamily member 13)
- TNS4 (tensin 4)
- TPBG (trophoblast glycoprotein)
- TRIB2 (tribbles pseudokinase 2)
- TRIO (trio Rho guanine nucleotide exchange factor)
- VEGFA (vascular endothelial growth factor A)
- VNN1 (vanin 1)
- VSIG2 (V-set and immunoglobulin domain containing 2)
- YARS1 (tyrosyl-tRNA synthetase 1)
- YKT6 (YKT6 vesicular SNARE protein)
- ZC3H12A (zinc finger CCCH-type containing 12A)
- ZDHHC5 (zDHHC palmitoyltransferase 5)
- ZNF641 (zinc finger protein 641)
- ZNF648 (zinc finger protein 648)

Down-regulated or lower (68):
FBXL13 EIF4B SLC32A1 CDKL1 HMGN3 FBXO15 ELMOD1 GOLGA8H PDCD4 CFAP54 FAM131B ABHD10 PPM1L AK9 SCCPDH NAP1L1 FAM178B RIMKLA CDC20B SLC4A8 SPARC DPY19L2 LRRIQ1 GRM7 PGAP1
CDC14A SCIN CETP JAKMIP1 TUBA8 HMGN5 APOBEC3C TMEM14A HEMGN TMCO5A DEUP1 SKAP1 SPARCL1 HAPLN4 MYB VTCN1 IL16 ABCC9 PCSK5 CLDN8 PAPSS1 RPL5 SLC25A14 E2F7 CADPS2
GPR63 SNRPD3 ANKRD18B ABRAXAS1 NUCB2 FAM13C DNAAF10 APOBEC3F MAT2B AMY1B SUCNR1 C18orf54 ITLN1 TENT5C WWTR1 RAB9B TSPAN6 OR2AG1
